Organism: Homo sapiens
Source: Harmonizome dataset CMAP Signatures of Differentially Expressed Genes for Small Molecules
Set type: small molecule perturbation
Association: gene-small molecule associations by differential expression of gene following small molecule perturbation
Measurement: gene expression by microarray

Increased expression (96):
- KCNF1 (potassium voltage-gated channel modifier subfamily F member 1)
- ZBTB48 (zinc finger and BTB domain containing 48)
- HOXB3 (homeobox B3)
- SLC15A1 (solute carrier family 15 member 1)
- RDH5 (retinol dehydrogenase 5)
- NR2E3 (nuclear receptor subfamily 2 group E member 3)
- RXRB (retinoid X receptor beta)
- IFI35 (interferon induced protein 35)
- SPO11 (SPO11 initiator of meiotic double strand breaks)
- LENEP (lens epithelial protein)
- CDKN2D (cyclin dependent kinase inhibitor 2D)
- COMT (catechol-O-methyltransferase)
- SCAPER (S-phase cyclin A associated protein in the ER)
- LAMP1 (lysosome associated membrane protein 1)
- MAPK8IP1 (mitogen-activated protein kinase 8 interacting protein 1)
- SPX (spexin hormone)
- AIRE (autoimmune regulator)
- POFUT1 (protein O-fucosyltransferase 1)
- LYRM9 (LYR motif containing 9)
- BTF3P11 (basic transcription factor 3 pseudogene 11)
- COL1A1 (collagen type I alpha 1 chain)
- TMEM63A (transmembrane protein 63A)
- CHRNA6 (cholinergic receptor nicotinic alpha 6 subunit)
- ABI3BP (ABI family member 3 binding protein)
- HPX (hemopexin)
- CAVIN1 (caveolae associated protein 1)
- PDE10A (phosphodiesterase 10A)
- MAN2A2 (mannosidase alpha class 2A member 2)
- SARM1 (sterile alpha and TIR motif containing 1)
- B3GNT3 (UDP-GlcNAc:betaGal beta-1,3-N-acetylglucosaminyltransferase 3)
- MTAP (methylthioadenosine phosphorylase)
- PACS1 (phosphofurin acidic cluster sorting protein 1)
- FN1 (fibronectin 1)
- PPP2R5B (protein phosphatase 2 regulatory subunit B'beta)
- UBA6 (ubiquitin like modifier activating enzyme 6)
- RND1 (Rho family GTPase 1)
- TM4SF1 (transmembrane 4 L six family member 1)
- VDR (vitamin D receptor)
- MAPK8IP3 (mitogen-activated protein kinase 8 interacting protein 3)
- PALM (paralemmin)
- SELPLG (selectin P ligand)
- PML (PML nuclear body scaffold)
- PIGR (polymeric immunoglobulin receptor)
- PWAR5 (Prader Willi/Angelman region RNA 5)
- PURG (purine rich element binding protein G)
- TRPC6 (transient receptor potential cation channel subfamily C member 6)
- ABCB8 (ATP binding cassette subfamily B member 8)
- GAD1 (glutamate decarboxylase 1)
- WNT16 (Wnt family member 16)
- CLEC4M (C-type lectin domain family 4 member M)
- IL23A (interleukin 23 subunit alpha)
- P2RY4 (pyrimidinergic receptor P2Y4)
- PRAME (PRAME nuclear receptor transcriptional regulator)
- COPG2IT1 (COPG2 imprinted transcript 1)
- ARHGDIB (Rho GDP dissociation inhibitor beta)
- COX6A2 (cytochrome c oxidase subunit 6A2)
- PPP1R15A (protein phosphatase 1 regulatory subunit 15A)
- SSTR4 (somatostatin receptor 4)
- PDE4DIP (phosphodiesterase 4D interacting protein)
- RASAL2 (RAS protein activator like 2)
- MMP16 (matrix metallopeptidase 16)
- UCHL1 (ubiquitin C-terminal hydrolase L1)
- DNAJA4 (DnaJ heat shock protein family (Hsp40) member A4)
- TENT5C (terminal nucleotidyltransferase 5C)
- PAX2 (paired box 2)
- ZNF205 (zinc finger protein 205)
- PSG1 (pregnancy specific beta-1-glycoprotein 1)
- CD7 (CD7 molecule)
- DCAF4 (DDB1 and CUL4 associated factor 4)
- WDR1 (WD repeat domain 1)
- UBE3A (ubiquitin protein ligase E3A)
- ASAP3 (ArfGAP with SH3 domain, ankyrin repeat and PH domain 3)
- TRAV8-3 (T cell receptor alpha variable 8-3)
- NOS1AP (nitric oxide synthase 1 adaptor protein)
- DNALI1 (dynein axonemal light intermediate chain 1)
- TNK2 (tyrosine kinase non receptor 2)
- CACTIN (cactin, spliceosome C complex subunit)
- EFR3B (EFR3 homolog B)
- TMC6 (transmembrane channel like 6)
- ZFP36L2 (ZFP36 like 2 zinc finger CCCH-type)
- PLA2G4C (phospholipase A2 group IVC)
- GADD45G (growth arrest and DNA damage inducible gamma)
- GNG3 (G protein subunit gamma 3)
- ZFP64 (ZFP64 zinc finger protein)
- ARL4C (ARF like GTPase 4C)
- GFER (growth factor, augmenter of liver regeneration)
- MIR9-1HG (MIR9-1 host gene)
- OR2F1 (olfactory receptor family 2 subfamily F member 1)
- CACNG1 (calcium voltage-gated channel auxiliary subunit gamma 1)
- CDK6 (cyclin dependent kinase 6)
- ICAM4 (intercellular adhesion molecule 4 (Landsteiner-Wiener blood group))
- DOCK6 (dedicator of cytokinesis 6)
- PRF1 (perforin 1)
- SNCG (synuclein gamma)
- ARNT (aryl hydrocarbon receptor nuclear translocator)
- HLA-DMA (major histocompatibility complex, class II, DM alpha)

Decreased expression (95):
- ACSL4 (acyl-CoA synthetase long chain family member 4)
- AKAP12 (A-kinase anchoring protein 12)
- ARHGDIG (Rho GDP dissociation inhibitor gamma)
- ASPHD1 (aspartate beta-hydroxylase domain containing 1)
- BBC3 (BCL2 binding component 3)
- BBS7 (Bardet-Biedl syndrome 7)
- BCL9 (BCL9 transcription coactivator)
- CBL (Cbl proto-oncogene)
- CCDC69 (coiled-coil domain containing 69)
- CFL1 (cofilin 1)
- CLDN15 (claudin 15)
- COPZ2 (coat protein complex I subunit zeta 2)
- CORO2A (coronin 2A)
- DCAF13 (DDB1 and CUL4 associated factor 13)
- DESI1 (desumoylating isopeptidase 1)
- DFFB (DNA fragmentation factor subunit beta)
- DGAT1 (diacylglycerol O-acyltransferase 1)
- DNAJC24 (DnaJ heat shock protein family (Hsp40) member C24)
- DNMT3A (DNA methyltransferase 3 alpha)
- EDC4 (enhancer of mRNA decapping 4)
- EGLN1 (egl-9 family hypoxia inducible factor 1)
- ENO2 (enolase 2)
- EPHA2 (EPH receptor A2)
- ERCC3 (ERCC excision repair 3, TFIIH core complex helicase subunit)
- ERMAP (erythroblast membrane associated protein (Scianna blood group))
- ETAA1 (ETAA1 activator of ATR kinase)
- EXO5 (exonuclease 5)
- FBRS (fibrosin)
- FBXL4 (F-box and leucine rich repeat protein 4)
- GLS2 (glutaminase 2)
- GNB1L (G protein subunit beta 1 like)
- GNE (glucosamine (UDP-N-acetyl)-2-epimerase/N-acetylmannosamine kinase)
- GOLGA8B (golgin A8 family member B)
- GPRASP1 (G protein-coupled receptor associated sorting protein 1)
- GSTM2 (glutathione S-transferase mu 2)
- H1-3 (H1.3 linker histone, cluster member)
- H2AC14 (H2A clustered histone 14)
- HERC6 (HECT and RLD domain containing E3 ubiquitin protein ligase family member 6)
- HMOX1 (heme oxygenase 1)
- INF2 (inverted formin 2)
- ITPKB (inositol-trisphosphate 3-kinase B)
- KLHL21 (kelch like family member 21)
- LYPD1 (LY6/PLAUR domain containing 1)
- LZTS3 (leucine zipper tumor suppressor family member 3)
- MICALL2 (MICAL like 2)
- MXD3 (MAX dimerization protein 3)
- MYO1D (myosin ID)
- NEAT1 (nuclear paraspeckle assembly transcript 1)
- NEK11 (NIMA related kinase 11)
- NFE2L3 (NFE2 like bZIP transcription factor 3)
- NIPSNAP2 (nipsnap homolog 2)
- NKAIN1 (sodium/potassium transporting ATPase interacting 1)
- NPY1R (neuropeptide Y receptor Y1)
- NUBPL (NUBP iron-sulfur cluster assembly factor, mitochondrial)
- OLFML3 (olfactomedin like 3)
- OR7E47P (olfactory receptor family 7 subfamily E member 47 pseudogene)
- PARP16 (poly(ADP-ribose) polymerase family member 16)
- PC (pyruvate carboxylase)
- PDZRN3 (PDZ domain containing ring finger 3)
- PEX26 (peroxisomal biogenesis factor 26)
- PIM2 (Pim-2 proto-oncogene, serine/threonine kinase)
- PLD2 (phospholipase D2)
- PLEKHA6 (pleckstrin homology domain containing A6)
- PRPH (peripherin)
- PRSS22 (serine protease 22)
- PTPRE (protein tyrosine phosphatase receptor type E)
- RAB33B (RAB33B, member RAS oncogene family)
- RHOBTB2 (Rho related BTB domain containing 2)
- SCRN3 (secernin 3)
- SERPINF1 (serpin family F member 1)
- SIGIRR (single Ig and TIR domain containing)
- SLC25A21 (solute carrier family 25 member 21)
- SNHG3 (small nucleolar RNA host gene 3)
- SOAT1 (sterol O-acyltransferase 1)
- SPIDR (scaffold protein involved in DNA repair)
- SPINK4 (serine peptidase inhibitor Kazal type 4)
- SUZ12P1 (SUZ12 pseudogene 1)
- TAP1 (transporter 1, ATP binding cassette subfamily B member)
- TMEM62 (transmembrane protein 62)
- TNKS2 (tankyrase 2)
- TRIM21 (tripartite motif containing 21)
- TTF2 (transcription termination factor 2)
- TUBA3C (tubulin alpha 3c)
- ULBP2 (UL16 binding protein 2)
- USB1 (U6 snRNA biogenesis phosphodiesterase 1)
- VPS54 (VPS54 subunit of GARP complex)
- XK (X-linked Kx blood group antigen, Kell and VPS13A binding protein)
- ZBED1 (zinc finger BED-type containing 1)
- ZBTB6 (zinc finger and BTB domain containing 6)
- ZNF165 (zinc finger protein 165)
- ZNF408 (zinc finger protein 408)
- ZNF639 (zinc finger protein 639)
- ZNF696 (zinc finger protein 696)
- ZNF7 (zinc finger protein 7)
- ZNF862 (zinc finger protein 862)

Gene list: trimethylcolchicinic acid-2802
